Set: LDHA
Species: Homo sapiens
Database: Harmonizome dataset CM4AI KOLF21J CRISPRi Gene Perturbation Atlas
Description: lactate dehydrogenase A. The protein encoded by this gene catalyzes the conversion of L-lactate and NAD to pyruvate and NADH in the final step of anaerobic glycolysis. The protein is found predominantly in muscle tissue and belongs to the lactate dehydrogenase family. Mutations in this gene have been linked to exertional myoglobinuria. Multiple transcript variants encoding different isoforms have been found for this gene. The human genome contains several non-transcribed pseudogenes of this gene. [provided by RefSeq, Sep 2008] (NCBI Entrez Gene Database, 3939)
Set type: gene perturbation
Association: gene-gene perturbation associations by differential expression of gene A following perturbation of gene B
Measurement: gene expression by RNA-seq

Increased expression (181):
ITIH3, PCDHB8, SLC25A41, PERM1, LRRC52, UCP3, PAX8, LILRB3, LRG1, SPINK4, FGD2, DDX43, RAET1E, TAS2R5, MS4A6E, NCBP2L, CCDC117, PDE6C, TNFRSF13B, XCL1, NFAM1, PTGER1, PCDH8, C9orf152, CLEC5A,
SULT6B1, MYO1A, MYL4, MYL7, BSX, RAPSN, SCNN1G, ADH1B, GABRA6, SSTR5, ASPA, DIRAS3, C19orf67, GPR26, ELAVL4, KLHL33, CFAP107, IRAG2, ERVW-1, CES4A, TYROBP, PNLIPRP3, UNC5CL, DNAAF1, CFAP276,
LY6L, TMEM276-ZFTRAF1, CATSPERH, ACKR5, SPMAP2L, SPMIP7, CIMIP4, LINC02268, LOC124902436, CYP2C9, IQCF1, C1QTNF9, ADGRG1, ANXA13, OR7C1, TEX101, AMY1C, DMP1, GGT6, PRR4, IL1R2, CYP4F8, MYEOV, IMPG1, ABCA8,
DLK2, WDR93, ROPN1, GDF7, LOC124909439, HLA-DQB2, HELT, ATRNL1, IFITM5, APBB1IP, MAB21L2, SLC11A1, WFDC9, NOX3, CXCR2, ARR3, LCNL1, MAGEA2B, PCDHGB1, NPIPB15, ESAM, CEACAM16, RUFY4, LRRK2, CATIP,
EPGN, FKBP1C, LRRN4, KCNA7, GPR149, POU4F1, DEFB135, CYTH4, DAW1, PRSS33, PRSS37, AGAP2, SMIM17, ANKRD55, TF, ITGB3, AAGAB, TTC16, CARD9, ENTPD8, ITPKA, ABCD2, LRRC31, PSMA8, TMEM52B,
GHRH, AOC1, PAIP1, ST18, TRAF3IP3, TAS2R43, PITX2, GPBAR1, AMDHD1, CYP4A22, PIK3C2G, ACTR3C, EPHB3, PMCH, FAM161A, POTEJ, CYP4B1, VTCN1, DEFB134, RHOG, BTBD9, TRABD2B, ALDH16A1, KMT2E, MMP14,
WIPF2, PRR7, PDCL, IFRD2, FBXO36, INHA, FA2H, GPT2, INIP, PTTG1IP, FIZ1, PANK2, GNPDA2, CYP20A1, FAIM, ARL6, DZIP3, GUCY2C, C11orf58, RNF170, NCKAP5, H2BC7, HNRNPR, FABP7, FRMPD2,
MATN2, CETN2, INO80, YES1, CILP2, SYVN1

Decreased expression (103):
- SLC26A4 (solute carrier family 26 member 4)
- C2orf80 (chromosome 2 open reading frame 80)
- KLRF1 (killer cell lectin like receptor F1)
- IGFBP7 (insulin like growth factor binding protein 7)
- GABRB1 (gamma-aminobutyric acid type A receptor subunit beta1)
- MYZAP (myocardial zonula adherens protein)
- CST1 (cystatin SN)
- TNN (tenascin N)
- CRYBB3 (crystallin beta B3)
- GNG8 (G protein subunit gamma 8)
- ZMYND15 (zinc finger MYND-type containing 15)
- ANXA6 (annexin A6)
- PPOX (protoporphyrinogen oxidase)
- CDCP2 (CUB domain containing protein 2)
- C1orf162 (chromosome 1 open reading frame 162)
- TMC3 (transmembrane channel like 3)
- AMBP (alpha-1-microglobulin/bikunin precursor)
- PHYHD1 (phytanoyl-CoA dioxygenase domain containing 1)
- ABCA13 (ATP binding cassette subfamily A member 13)
- GIPR (gastric inhibitory polypeptide receptor)
- CD164L2 (CD164 molecule like 2)
- SYTL3 (synaptotagmin like 3)
- GPR62 (G protein-coupled receptor 62)
- SOSTDC1 (sclerostin domain containing 1)
- LDHA (lactate dehydrogenase A)
- H2BC26 (H2B clustered histone 26)
- TNFRSF6B (TNF receptor superfamily member 6b)
- SPMIP9 (sperm microtubule inner protein 9)
- GCNT3 (glucosaminyl (N-acetyl) transferase 3, mucin type)
- CIITA (class II major histocompatibility complex transactivator)
- VWF (von Willebrand factor)
- CPLANE2 (ciliogenesis and planar polarity effector complex subunit 2)
- P2RY2 (purinergic receptor P2Y2)
- SLC22A24 (solute carrier family 22 member 24)
- DSE (dermatan sulfate epimerase)
- TRPV3 (transient receptor potential cation channel subfamily V member 3)
- TBX22 (T-box transcription factor 22)
- ATAD5 (ATPase family AAA domain containing 5)
- CEL (carboxyl ester lipase)
- ZNF782 (zinc finger protein 782)
- NCR1 (natural cytotoxicity triggering receptor 1)
- ZCCHC2 (zinc finger CCHC-type containing 2)
- CD101 (CD101 molecule)
- CCR10 (C-C motif chemokine receptor 10)
- NEK11 (NIMA related kinase 11)
- ZNF488 (zinc finger protein 488)
- DHDH (dihydrodiol dehydrogenase)
- ZNF512 (zinc finger protein 512)
- CFAP69 (cilia and flagella associated protein 69)
- HIPK2 (homeodomain interacting protein kinase 2)
- RBM27 (RNA binding motif protein 27)
- KCNJ14 (potassium inwardly rectifying channel subfamily J member 14)
- TSSC4 (tumor suppressing subtransferable candidate 4)
- VAT1L (vesicle amine transport 1 like)
- TMEM260 (transmembrane protein 260)
- SLC16A3 (solute carrier family 16 member 3)
- NOL6 (nucleolar protein 6)
- GJA4 (gap junction protein alpha 4)
- CRIP2 (cysteine rich protein 2)
- PRODH (proline dehydrogenase 1)
- SHE (Src homology 2 domain containing E)
- CKAP2L (cytoskeleton associated protein 2L)
- DOCK4 (dedicator of cytokinesis 4)
- GARIN1B (golgi associated RAB2 interactor 1B)
- KCNH1 (potassium voltage-gated channel subfamily H member 1)
- ADAM12 (ADAM metallopeptidase domain 12)
- FABP3 (fatty acid binding protein 3)
- OCLN (occludin)
- SLCO6A1 (solute carrier organic anion transporter family member 6A1)
- METTL4 (methyltransferase 4, N6-adenosine)
- SLFNL1 (schlafen like 1)
- TAF12 (TATA-box binding protein associated factor 12)
- GSTO2 (glutathione S-transferase omega 2)
- PM20D2 (peptidase M20 domain containing 2)
- GAL3ST1 (galactose-3-O-sulfotransferase 1)
- SLC38A12 (solute carrier family 38 member 12)
- YTHDF2 (YTH N6-methyladenosine RNA binding protein F2)
- PRR11 (proline rich 11)
- RILPL1 (Rab interacting lysosomal protein like 1)
- CHID1 (chitinase domain containing 1)
- ACOT8 (acyl-CoA thioesterase 8)
- C9orf43 (chromosome 9 open reading frame 43)
- OXCT2 (3-oxoacid CoA-transferase 2)
- PGS1 (phosphatidylglycerophosphate synthase 1)
- GOSR2 (golgi SNAP receptor complex member 2)
- NUDT9 (nudix hydrolase 9)
- LY6E (lymphocyte antigen 6 family member E)
- TOMM70 (translocase of outer mitochondrial membrane 70)
- DLGAP1 (DLG associated protein 1)
- SLC16A8 (solute carrier family 16 member 8)
- PHETA2 (PH domain containing endocytic trafficking adaptor 2)
- ARHGEF12 (Rho guanine nucleotide exchange factor 12)
- CCDC102A (coiled-coil domain containing 102A)
- SDHD (succinate dehydrogenase complex subunit D)
- ANKS1B (ankyrin repeat and sterile alpha motif domain containing 1B)
- TPTE2 (transmembrane phosphoinositide 3-phosphatase and tensin homolog 2)
- RHOA (ras homolog family member A)
- WARS1 (tryptophanyl-tRNA synthetase 1)
- EPN1 (epsin 1)
- ARMC7 (armadillo repeat containing 7)
- TPST2 (tyrosylprotein sulfotransferase 2)
- ARF3 (ARF GTPase 3)
- TSPEAR (thrombospondin type laminin G domain and EAR repeats)
